# Differential Pax9-Null Pharyngeal Arch GSE128087 1

Organism: Mus musculus
Source: Enrichr library RNAseq Automatic GEO Signatures Mouse
Set type: genes differentially expressed between conditions of a GEO RNA-seq study

Up-regulated or higher (250):
Ccdc62, Gm14667, H2af-ps2, Gm8337, Znrf2, Gm29667, Gm10136, Gm10243, Gm13456, Gm10132, Gm14567, Gm3604, G2e3, Tceal9, GM28555, Gm5141, Csnk2a1-ps3, Cpne8, Gm13423, Rps19-ps7, Rps12-ps24, Eif1a, Bnip3, Rpl17-ps4, Wdr31,
Gm7658, Zfp944, Ranbp1, Gm13743, Ubxn8, Ndufb4, Tiparp, Pou2f2, Zfp942, Rpl32-ps1, Ccdc34, Rpl31-ps9, Gm37108, Mitd1, Gm16550, Gm12346, Eif4a2, Gm6682, Gm13413, Znf41-ps, Gm29666, Rpl18-ps2, Gm5619, Samtor, 5730507C01Rik,
Katnbl1, Gm13864, Gm6055, Mrpl1, Zfp97, Tasor, Rpl35a-ps2, Gm20656, Srp54a, Ndufaf4, Gm11868, Gm6043, mt-Nd2, Ctrc, Gm4968, Zfp950, Gm9294, Tmem165, Cenpq, Pdcd5-ps, Rplp0-ps1, Gm17655, Gm7816, RP24-423F11.1, Gm10705,
Gm15542, mt-Co2, Krt8-ps, Gm13461, Acer3, Pdk1, Zfp120, Gm20689, Gm6170, Zfp58, Hmgb1-ps3, Gm4294, Gm8318, Gm13226, Strn3, Gm9013, Gm6206, Rpsa-ps10, Rps25-ps1, Gm5138, Gm6210, Gm7332, Gm6292, Eloc, RP24-447D19.3,
Rpl5-ps2, RP23-296K6.1, Gm13408, Gm10076, Zfp808, Gm13237, Gm21596, GM17711, Gm14269, Gm15464, Gm15899, Gm12712, Zfp979, Gm20939, Gm4754, Gm9797, Yes1, Rpl35a-ps3, Gm5805, Gm16199, Zfp758, Rps13-ps2, Gm13604, Gm20537, H3f3a-ps1,
Fam177a, Ptges3-ps, Gm9531, Tlcd4, Gm6180, Gm10335, Rps7-ps3, Gm28438, GM17374, Pde6g, Zfp125, Stk26, Gm12696, Gm6767, Rpl31-ps17, Gm5931, Gm14231, Gm7589, Rpl21-ps10, Gm29011, Rpl35a-ps4, Rps12-ps5, Rbis, Rpl5, Gm8213,
Arf6, Gm5353, Gm6136, Haus3, Rps19-ps4, Gm5611, Prkn, Gm10247, mt-Nd6, Zfp931, Paip1, Rpl35rt, Rap2c, Rps3a3, Mettl5, Gm13340, Gm16470, Rpl6l, Gm15599, Gm5513, Carnmt1, Zfp825, Zfp101, Rps12-ps19, Triqk,
Aasdhppt, Gm12174, Nanog, Tmed5, Zfp991, Gm5845, Gm15443, Nadk2, Gm16409, Hspe1, Rpsa-ps12, Tfrc, AW822252, Gm4987, Aga, Zfp984, Obox3, Slc25a46, Rpl35a-ps6, Rps27a-ps2, Galntl6, Eif3j2, Gm11478, Gm12366, Rpsa-ps11,
Erhrt-ps, Smim10l1, Srp54b, Rpl5-ps1, Cycs, Gm13216, Ftl1-ps2, Rps8-ps1, Rap1a, mt-Nd5, Gm12755, Gm6710, Gm10778, Asnsd1, Gm6794, Gm5643, Gm2574, Gng5, Ska1, Rpsa-ps9, Mrpl23, Fam177a2, Rpl31-ps16, Gm15459, mt-Nd3,
Twist1, Grip2, Gm7783, Zfp982, Gm43712, GM13225, Gm12176, Pcna-ps2, Gm5528, RP23-61O11.12, H3f3c, Gm7857, Gm14494, Zfp981, Trmt10c, Gm13680, Chordc1, mt-Atp8, Gm9800, Gm6177, Gm11814, Gm12989, Gm15526, Rpl27-ps1, Gm14633

Down-regulated or lower (250):
Abl1, Acly, Acot7, Adgrg1, Adgrl1, Aff3, Aldh4a1, Anapc2, Anks1, Ap2a1, Apbb1, Arhgdia, Arhgef17, Arvcf, Asic3, Astn1, Bag6, Bltp3a, Bmp1, Cactin, Carm1, Caskin2, Castor2, Ccar2, Ccdc97,
Celsr1, Cep170b, Chrna4, Cic, Clip2, Clstn1, Cnot12, Cnot3, Cog1, Col16a1, Col26a1, Col2a1, Col9a2, Coro1c, Coro2b, Cpsf1, Crmp1, Ctc1, Ctnnd2, Cul7, Cyfip2, Dbn1, Dbnl, Dcaf15, Dcakd,
Dchs1, Dctn1, Ddr1, Ddx54, Dhx34, Dhx38, Diaph1, Dmwd, Dpp9, Duxbl1, Edc4, Eef2, Ehmt2, Emilin1, Ephb2, Ercc2, Esyt1, Evi5l, Exoc7, Fads2, Fam234a, Fbxo21, Fbxw8, Fibcd1, Flywch1,
Foxp4, Fscn1, Fto, Fzr1, Gaa, Gapdh, Gga1, Gldc, Gli2, Gm10163, Gm10171, Gm13394, Gm15452, Gm28635, Gm5641, Gns, Gpc1, Gpsm1, Hcfc1, Hdac6, Hdgfl2, Hgs, Hspa12a, Ift172, Igdcc3,
Ints1, Ints9, Ipo13, Isyna1, Kdm3b, Kdm4a, Kdm4b, Kif1a, Kif7, Lamtor2, Lemd2, Lrp5, Mad1l1, Map6, Map7d1, Mbd3, Med16, Med24, Megf8, Men1, Mfap2, Mgrn1, Mical1, Mn1, Mrc2,
Mrpl23-ps1, Psap, Mtcl2, Mtss2, Mylk, Myo7a, Natd1, Nefm, Nelfcd, Nes, Neurl4, Nfic, Ngfr, Notch3, Ntn1, Nup210, Ogdhl, Pacs2, Palm, Parp1, Pax9, Pcdhga11, Pcnx3, Pcsk6, Phldb1,
Phrf1, Pigs, Pigt, Pik3cd, Pik3r2, Pip5k1c, Plcg1, Pld3, Plekhg2, Plekhm2, Plxnb1, Pnma8b, Ppp1r18, Ppp2r1a, Prex1, Prkcsh, Prr14, Prrc2a, Ptk7, Ptprs, Puf60, Rab11b, Rab11fip3, Rara, Raver1,
Pan2, Ret, Rexo1, Rfng, Rnf40, Rpap1, S1pr3, Samd14, Sart1, Sbf1, Scrib, Scube1, Sdc3, Sec24c, Selenon, Septin9, Sf3b2, Sgsh, Sgsm2, Sgta, Sh2d3c, Sh3gl1, Sh3pxd2b, Slc43a2, Slc45a4,
Slc6a17, Slc7a5, Slit1, Smarcb1, Smarcd1, Sorcs2, Sox13, Sparcl1, Sptbn2, Srcap, Srp68, Srsf4, Stk11ip, Stxbp1, Sufu, Sulf1, Supt5, Sympk, Tab1, Tango6, Tbc1d16, Tbc1d9b, Tfip11, Tgfbi, Tmem132a,
Tmem94, Tom1l2, Trak1, Trim62, Tsc2, Ttc28, Ttll12, Ttyh3, Tubg1, Tubgcp6, Tufm, Ube3b, Vac14, Vps11, Wdr6, Wdtc1, Wscd2, Wwp2, Xab2, Zer1, Zfp219, Zfp574, Zkscan17, Zmiz2, Zswim4

Study: GSE128087
